Gene set: Sex Late Trimester Placenta GSE109120 1
Species: Homo sapiens
Database: Enrichr library RNAseq Automatic GEO Signatures Human
Study: GSE109120
Set type: genes differentially expressed between conditions of a GEO RNA-seq study

Up-regulated or higher (250):
ABCG1 ACHE ACTR1A ADAP1 ADGRE5 ADGRL3 ADM AEN AGPAT2 AIP ALDH3B2 ALOX5 ANGPTL4 ANKRD33 ANOS1 ANOS2P ARHGEF9 ARMCX3 ARMCX6 ASMTL ATOSB AURKC B4GALT3 BEX1 BMP4
BTF3L4P2 BUD13 C19orf53 C2orf72 C6orf47 CACNG4 CALHM2 CALHM3 CAPN6 CCDC159 CCDC178 CCDC89 CD99 CD99P1 CDK2AP2 CDK4 CDKN1A CDY4P CENPBD2P CFL1 CHPF2 CLDN6 CLDN7 CLTB COPE
CORO1A CORO1B CPXM2 CRIP1 CRIP2 CSF1R CSMD1 CSRP1 CTD-3138B18.4 CTDNEP1 CXXC5 CYP11A1 CYP4A22 DBN1 DCTN2 DDIT3 DDT DDX28 DDX3Y DGKZ DLGAP4 DNLZ EBF2 EBI3 EFHD1
EFNB1 EFS EHD3 EIF1AY EIF4A1P2 ENG ERICH5 ETV4 FAM3C2P FBLN1 FDX2 FLNA FLOT1 FRG1EP FRG1JP FTSJ1 FZD10 GADD45GIP1 GALE GMEB2 GNB2 GPR137 GRN GSPT2 GTPBP6
GUCY2F GYG2P1 H1-2 H2AC18 HACL2 HBA1 HBG2 HBM HES2 HMGCS2 HOXA7 HPCAL1 HSPB1 HTRA1 HYAL3 ID3 IGF2 IGHE IL3RA IMPA2 INSR ISCA1P1 KAT5 KCNK1 KDM5D
KLC2 KNSTRN KRT18P10 KXD1 LCP1 LENG1 LIMS2 LRFN3 LSM12P1 LY6D LY6G6C MAGED4B MAGEH1 MAP3K6 MCRS1 MED11 MEGF6 MFAP2 MIDN MKNK2 MRGPRE MRPL28 MRPS11 MT1L MTMR8
MTX1 MYL9 N4BP3 NAB2 NBPF6 NDUFA3 NECTIN1 NKAIN4 NLGN4Y NLRC5 NOL12 NPEPL1 PAFAH1B3 PAM PAPPA2 PCDH1 PCDH11Y PCGF1 PDLIM7 PHETA2 PKD1L1 PLBD2 PNKD POLR2E PORCN
PPIB PPP1R14B PRCC PRKCE PRKY PROCR PSMA6P1 PSME2 PSME3 RAB11FIP5 RAB34 RAB7A RELL1 RNF25 RP11-231C18.3 RP11-449H3.3 RP11-574F21.3 RP9P RPS4Y1 RPS6KA1 RRAS RUSC2 RXRG SAMD1 SCYL1
SERTM2 SF3A1 SFXN3 SH3GL1P3 SLC16A3 SLC27A4 SLC6A2 SMARCB1 SNRNP25 SQSTM1 SREBF1 ST3GAL1 STAT6 STX5 SUGCT SYDE1 SZRD1 TAGLN TBX20 TGM2 THAP3 TLE2 TLE5 TLN1 TMC6
TMEM256-PLSCR3 TMEM54 TMSB4Y TNFRSF10C TNFRSF12A TREML3P TSNARE1 TTYH3 TUBB3 TUBG1 TXLNGY UBL7 UBQLN4 UGT2B7 UNC5CL USP9Y UTY VAMP7 ZBED1 ZFY ZNF2 ZNF593 ZNF703 ZNRD2 ZYX

Down-regulated or lower (250):
AADACL2, ACAD11, ACADL, ACSL1, AGL, AHI1, ALDH6A1, ALG10B, ANAPC1P1, ANKRD44, ANXA8, AP004289.1, ASAH2B, ASPH, ATP10B, ATP13A3, BAG2, BCKDHB, BCLAF3, BMPR1A, BMS1P13, BRCC3, BST1, C11orf65, C1GALT1,
CA5B, CAB39L, CBR4, CCDC171, CCDC186, CCNL1, CDH26, CDK6, CEP135, CEP162, CEP290, CFAP44, CHM, CHML, CLCC1, CPNE8, CTD-3105H18.14, DBT, DCP2, DDHD2, DDX3X, DGKH, DIPK1A, DMXL1, DNAJB14,
DPY19L1, DPY19L3, DPY19L4, DR1, DZIP3, EIF1AX, EIF2S3, EIF4EP1, ELMOD2, ENC1, ERMP1, ESCO1, ETNK1, EXTL2, FAM184A, FANCM, FAR1, FCRL5, FMO3, FRA10AC1, GCLM, GCNT2, GEN1, GLCE, GOLGA8IP,
GOLGA8J, GOLGA8M, GOLGA8N, GOLGA8R, GOLGA8S, GPD1L, GPR22, GRAMD1C, GSAP, HACD3, HACE1, HDAC8, HDIP1, HOMER1, HPS3, HS6ST2, HSD17B10, HSPD1P6, IFT80, IKZF2, IRAK1BP1, ITGB8, KDM4C, KDM5C, KDM6A,
KLHL42, KLRA1P, LONRF2, LYPLAL1, MBLAC2, MBNL1, MBNL3, MBOAT2, MBTPS2, MME, MMS22L, MTND5P26, MYBL1, N4BP2, NAA30, NCOA7, NEU3, NHLRC3, NKAPP1, NPAP1, NPIPA7, NR1D2, NR4A2, NRP1, NTPCR,
NUDT4, OFD1, OMD, OMG, OR7E94P, ORMDL1, OSBPL3, OTULIN, OXR1, PABIR2, PAQR3, PARD6B, PCMTD2, PCNX4, PCYOX1, PDE7A, PDP2, PGAP1, PHOSPHO2, PHTF1, PHTF2, PKN2, PLEKHA8, PLS1, PNPLA8,
POLG2, PTAR1, PTBP2, PUDP, PUS7L, RAB27B, RAB30, RAPGEF6, RASSF6, RBL1, REL, RIBC1, RNF217, RP11-201O14.1, RP11-386I23.1, RP11-64D22.1, RP11-814E24.3, RPL23AP11, RPL7P9, RPS4X, RPS4XP5, RUFY3, SACM1L, SCAI, SCAND3,
SERTAD4BP, SETD7, SGK3, SLC25A14, SLC25A16, SLC25A36, SLC25A40, SLC2A13, SLC35D1, SLC5A3, SLC60A1, SMC1A, SMCHD1, SMIM13, SNX13, SNX14, SOCS5, SPPL2A, STEEP1, STOX2, STS, STX7, SUCNR1, SUPT3H, SYBU,
TAF1D, TAF4B, TAS2R14, TAS2R20, TBC1D32, TECRL, TENT5B, TMCC3, TMEM144, TMEM161B, TMEM168, TMEM243, TMEM64, TMEM67, TMPRSS4, TMTC3, TNIK, TNPO1, TRAPPC2, TTPA, UBR3, UHRF2, ULBP1, UNGP1, USP53,
WDFY1, WHAMMP2, XPR1, YIPF6, YY2, ZBTB44, ZDHHC17, ZDHHC21, ZFAND5, ZFX, ZMYM1, ZNF10, ZNF138, ZNF175, ZNF300, ZNF300P1, ZNF440, ZNF451, ZNF730, ZNF737, ZNF780A, ZNF780B, ZNF781, ZNF799, ZYG11B
